# triflupromazine-7466

Organism: Homo sapiens
Source: Harmonizome dataset CMAP Signatures of Differentially Expressed Genes for Small Molecules
Set type: small molecule perturbation
Association: gene-small molecule associations by differential expression of gene following small molecule perturbation
Measurement: gene expression by microarray

Increased expression (98):
ACSL4, AKT2, AP1S2, APOM, AQP3, ARHGDIG, ARL4C, ATF3, B9D2, BAIAP3, BORCS6, C14orf132, CBL, CC2D1A, CCDC121, CEMIP2, COL1A1, COPZ2, CXCR4, CYP26A1, DAPK2, DDIT3, DDIT4, DNAJB9, DPP4,
DUSP10, DUSP4, EGR1, F11R, FAS, FGF12, FHL1, GLRX, GSTCD, IFIT1, IRS2, ISG20, KCNH2, KLF6, KLHL21, KLHL24, LDLR, LOC257152, LPIN1, LRRC8E, LZTS3, MAFF, MAP9, MFAP3L, MPDZ,
MRNIP, MRPS12, MVK, NEURL1, NF2, NIPAL2, NR4A1, OASL, PBXIP1, PDLIM7, PIK3IP1, PLA2G3, QTRT1, RAB3IL1, RARA, RCBTB2, RIPOR1, S100A8, SCAPER, SCARB1, SIRT3, SLC24A3, SLC4A4, SLPI, SNAI2,
SP100, SRR, STX1A, SUGP1, TAF4B, TBXA2R, TEP1, TESK1, TFAP2A, TGFBRAP1, THBS3, TRPC1, TRPV6, TTLL3, USP7, VASH2, VPS9D1, WWC1, YIF1B, ZBED1, ZNF211, ZNF44, ZNF747

Decreased expression (97):
ABCC4 AEN ALS2CL AP1S1 APH1A ARHGEF26 ATRN BAHD1 BCL9 C21orf91 C9orf40 CAPRIN2 CD82 CEP85 CFAP44 CHML CIDEC CINP CISH CTAGE9 DFFB DIXDC1 DNAJA4 DNAL4 DOCK1
EDAR ELMO3 EMSY ERCC4 FAN1 FBXL2 FBXO31 FBXO46 FER FURIN GADD45G GFPT2 GIT1 GLI3 GPR27 GTF3C5 H4C6 HIRA HLA-J IL15RA ITGA5 LGALS4 LINS1 LY6D MANBA
MCOLN1 MTRF1 NACA2 NEK11 NOTCH1 PCSK7 PEX26 PHLPP1 PIGZ PLCG2 PLCXD1 PPP4R3B PRRG2 RCOR3 RHBDF2 RIPK4 RNF2 RPL13P5 SH3BGR SLC25A22 SLC27A6 SND1-IT1 SOX12 SOX3 SREK1IP1
STAG3L4 STARD5 TCTN1 THRAP3 TMEM51 TMPRSS4 TNFSF13 TRAF2 TRAPPC14 UNC119 USP36 USP5 WDR62 WDR76 YIPF1 ZC3H3 ZDHHC18 ZNF250 ZNF276 ZNF324 ZNF480 ZXDC
